Organism: Homo sapiens
Source: Harmonizome dataset GEO Signatures of Differentially Expressed Genes for Viral Infections
Set type: virus perturbation
Association: gene-virus associations by differential expression of gene following viral infection
Measurement: gene expression by microarray

Increased expression (313):
CHMP4B, MSI2, LGALS9B, POLR3B, LEP, PORCN, CREB3, TXNDC17, RILPL1, RTL6, LGALS3BP, VIPAS39, TMEM144, HERC6, SLC25A29, PLXNB1, TRAFD1, SEZ6L2, LOXL1, GPR63, IFI35, OGFR, EIF2AK2, EXOC3L4, SELENOW,
UBE2D3, NPR2, UBXN11, PDCL3, SLC5A9, ENGASE, HSBP1, NIPSNAP2, CNTN3, ALDH7A1, SHH, LARGE1, OMA1, TMEM229A, PIWIL2, TPST1, SLC35D4, MXRA8, SLC25A4, GNGT2, EFNA5, PDE10A, DNAAF4, NME2, FEM1C,
MOV10, SLC39A1, PRKD1, COX18, TPM3, ZNF280B, KCND2, CD86, PTPRG, CD200R1, DHX58, ACSBG1, NEUROG3, RPS7, CCDC80, CCKBR, TMED4, RTN4R, HAND1, SLC12A8, MUTYH, CRY2, ATP6V1F, BCAN, KCNJ11,
URM1, RAB7A, DNAJC17, VPS39, NINJ2, COMMD10, CTTNBP2, FGFR4, BCL2L2, ASAH2, PARP9, SNX25, IER3IP1, PRDM16, CHRNB4, LDLR, KLHL15, NFKBIB, PTS, PDXDC1, TMEM185B, KIF3C, MAGEB1, AIDA, APC2,
BTBD8, PARD3B, RNF220, BRSK2, TNKS, HIC1, ABCB11, LOC728392, IFIH1, SLC35F2, STAP2, DAXX, MESP1, MAB21L3, SC5D, PRDX1, BCL7A, PRKG2, AP3S2, KEAP1, CMC1, RNF114, NAMPT, RBMX, CDH20,
DDX43, RAB39B, SPSB1, APOF, ST6GALNAC5, NPC2, SFXN2, MED10, USP18, MRPL33, TACR2, HSD17B12, SAG, SRD5A3, FOXD2, GBA1, USF1, AQP7, AP4S1, XAF1, RHBDD2, LSM12, ESRRG, ST6GALNAC4, SMS,
CFB, CFAP45, CWH43, OSTM1, C19orf12, RABEPK, ALKBH3, VLDLR, SLC25A26, TLCD3B, PHF7, OTUD3, TMEM200A, PSKH1, ARFGEF2, FOXP3, ALS2, CAPN3, GNRHR, MTUS2, LRRC3B, ALDOA, POLR3C, NOSIP, ALG12,
NLE1, TBX15, IGF2R, SNRPN, PARP12, FBXO24, CDKN2B, AOAH, GOT1, APH1A, HTR4, PIGP, AP1G1, RBP4, ZNF865, VWA1, COL9A3, IKBKG, HACL2, CAND2, M6PR, NTRK3, FLYWCH1, TAFA5, CRMP1,
XRN2, TRPT1, CASP7, KRT27, SLC22A1, C17orf75, CPE, PNPT1, TSPAN17, HMOX2, NINJ1, MFSD2A, GNB1, SLC5A1, TRMT61A, CHMP6, TTC39C, RIC8B, SCIN, LMF1, LDAH, ACSM1, OAS1, NPFFR2, SLFNL1,
VSIG10, RPP40, TEX14, MSH3, RIPK1, MTHFS, TBC1D20, TRAPPC2L, CXCL10, DBNDD2, PARL, LIF, TRDMT1, UBTD2, IFIT2, SLC1A1, NKX2-2, LTN1, SLFN5, IFT81, MOGAT1, METTL22, RNF115, EXOC1, SUGP1,
RPAP1, CSRP3, AKR1A1, PALM2AKAP2, BRK1, C10orf120, ASTE1, RAB3B, CUEDC1, ZFP37, WDR11, TMEM192, OBI1, MFSD1, SZRD1, ATCAY, EMX1, ERGIC1, PRLR, SDR39U1, NKD1, EHD4, RIPOR3, TM6SF2, HHAT,
BARX1, ADM, REEP2, NKX3-1, OASL, ZMYND15, DUSP12, SPMAP2, CUL2, GMPPA, KIF3B, SFN, IFT74, RASA4, MGMT, ARMC3, HEATR5B, FGFR2, NECAB3, EFEMP2, HP1BP3, LIMK1, NCAM2, MMAB, PDZD2,
COPB1, ATXN1L, THEM5, TMEM50A, CBY3, DNAJC14, PLPP2, STRN, REPIN1, PTGDR, DUOX1, PRSS21, OGG1

Decreased expression (313):
KIAA0408, CRAMP1, ARL13B, GNG8, OR4C3, CILK1, RBP3, TMC2, ITGB6, VTCN1, ASPNAT, IGDCC4, KDM5D, FGFR1OP2, HKDC1, RAB5A, LZTR1, EFNB2, RSPO3, C1QTNF7, SETD3, TUBB4A, COL4A1, TNFAIP6, CLDN1,
NECAB1, SLC18A1, H1-2, TTC36, C3orf62, DNTTIP1, DDX3Y, ASGR1, TMEM121B, DRC4, EEF1A1, GRIK2, UPK1B, SOX12, AGR2, RPS27A, LBR, TMEM150B, HOXA10, TMEM109, LPCAT1, ATP13A5, ONECUT1, SERPIND1, CCDC120,
TNK2, CNTD1, GRM7, MARK1, TGFB2, PTPRU, HMX3, SEZ6, PKMYT1, ELOVL7, SLC38A9, GDAP1, ERF, SERINC3, HDGFL2, ITGA3, GGNBP2, KLHL1, SLC25A18, SMARCA5, MINDY2, ZIC2, MAPK14, TAX1BP1, GANAB,
GALNT13, DCLK1, XPR1, YPEL1, PCSK2, LYPD1, LRRTM2, SYNPR, RASGRF1, LRRC2, CCBE1, KCTD3, HIF3A, SOX7, PRR18, SACM1L, TENM4, RASSF8, ATP6AP2, TMEM116, SHISA9, NAGPA, TSC22D1, FOXA1, SCN4B,
USP7, SHBG, SEMA4B, EGFR, VWA5B2, ADGRF1, MARCHF6, H2BC10, TENM1, ADH7, DNAJB4, HYAL3, ARMH2, EHD2, RIPOR1, DAZ2, SLC26A1, ZNF23, C11orf86, POU5F1, ZNF526, COL12A1, BCL2L11, HOXB5, ABCA5,
TAF15, GASK1B, ENHO, LYPD4, SEPTIN14, PGR, SLC18A3, SYT5, NETO2, FRAT2, GNAI1, FSCN3, SMC4, PNCK, TTLL5, SLC14A2, LINGO1, KIF27, NUP160, FRAS1, DMRT3, IGF2, KIF2B, PDE1C, PTPRA,
PTH2, USP48, DDX46, CYP2C8, KCNQ2, NDP, MPP3, MAPK8IP2, GPBP1, TMEM169, KCNJ8, TPRG1, TMPRSS6, GLOD5, SLC22A8, TRIM9, CRYGS, SAXO1, FZD9, OR51E2, RIPK4, CTCF, COL25A1, STXBP6, ENO4,
KL, FAM50B, RYBP, ECM2, USP19, TOMM20L, AQP6, DPP10, GSDMC, DNAAF9, PAX3, SRRT, TREX2, SLC26A7, RAB24, MYCT1, RCOR1, SEL1L3, CRX, PCMTD2, PNPLA8, KLB, LRRN4, SPESP1, MTMR7,
KANK2, THSD7B, GIP, FTH1, PRSS54, GCM2, FLRT2, BEST1, LOC285423, SLMAP, CORT, ARIH1, HS3ST3A1, DEPTOR, RBM24, CDX1, PPP2CA, SSPOP, ATP6V1E2, ARIH2, HOXD11, DBNDD1, RIMS4, RHOF, TACR1,
CDH8, KBTBD12, PDX1, PARP16, NOVA2, GLS, OR2S2, HACE1, SH3RF3, SLURP1, UHRF2, CALCB, TACC1, ING1, KY, PFKFB2, PAIP2, UBP1, BRD8, SYCE3, CST5, SRCIN1, HS3ST4, DBX1, CAMSAP1,
MB21D2, AGT, HAPLN4, PTPN5, EXT2, REM1, C2CD2, LMTK2, INSYN2B, ZNF503, LGR4, B3GNT3, ADGRA3, RPS28, ERLIN1, ARID2, LAMC2, KIF26B, CA10, STAG3, MMP15, PRR22, PPP6R3, PTP4A1, AGTPBP1,
PLEKHH1, ZFC3H1, TLR5, OTUD7A, GAD2, TMEM132E, SDR16C5, ARPP21, GC, FOXL2, STT3B, SCRG1, KRT84, KIAA1549, RAB3C, C11orf97, GLIS2, EXTL3, GATA5, MOB3B, CST9L, SHISA3, OAZ1, B3GAT2, UBE2K,
C1QTNF1, OAZ3, MFAP1, PRPH, LUC7L2, ZRANB1, TM4SF1, CIMIP2A, LAMA5, HTT, CKM, HLA-DRA, KRTAP4-9

Gene set: Ebolavirus(EBOV)_3day_Splenocytes_19683682_GSE17509
Study: GSE17509
Link: http://www.ncbi.nlm.nih.gov/geo/query/acc.cgi?acc=GSE17509
